Organism: Homo sapiens
Source: Enrichr library LINCS L1000 Chem Pert Consensus Sigs
Set type: genes differentially expressed after treatment with a drug or compound
Resource: https://maayanlab.cloud/sigcom-lincs/#/Download

Up-regulated or higher (245):
SLC25A14, POLR2I, KRT6A, PPP1R1A, PCDH17, HHEX, MTREX, BTG3, DEF8, VWF, FBN2, PTGER3, SERPINA5, COQ2, CXCL9, ASCL1, NID2, MRPS30, IDH2, TNC, NRIP3, RFC3, TUBB4B, NGRN, RRM2,
SLIRP, POLE3, THOC2, CCND1, ANO1, CLEC11A, EIF3K, DDX21, STK10, AREG, CKS2, ENG, SPRR3, CCNA2, ERGIC2, KLK10, ZNF721, COPS4, PRC1, PTPRN2, MAD2L1, LSM6, CEACAM1, HOXC10, TPRKB,
EPHA4, NR4A2, NOP16, PTTG1, SAA4, NOC3L, NME5, COPS2, NXT1, KRR1, SPARCL1, RRM1, RGCC, RBM3, MRTO4, ARPC5L, CHMP6, ZBTB18, UBE2S, JUNB, S100A2, COL3A1, GSTM3, ELP1, LSM7,
ABCC4, PIK3R3, IER2, TWF1, CDK1, GBP1, SLBP, BCLAF1, NHP2, FJX1, IPO7, HLA-DMB, FBL, NOLC1, NDUFAF4, VRK1, R3HDM4, FASN, PUF60, GRPEL1, SRP72, TPM4, ZYX, FIS1, NCALD,
CTPS1, SLC16A6, LY6D, ZC3H15, KCNJ15, MCAM, LAMP5, TUBB6, MRPL20, RBM34, TRIP6, FOSB, UCP2, APOC2, CIT, PTBP1, NAT10, TFDP1, BUB1, MRPS35, HAL, UBE2C, KRT13, PARP2, KRT7,
MEIS2, PTPA, PBK, E2F2, EGR1, TSPYL5, MTDH, CRIP2, G0S2, MED28, MRPS2, MARCKSL1, CDCA4, COL2A1, CHST1, TOMM70, RUVBL2, CAV2, HSPG2, BOP1, BTBD3, U2SURP, RMI1, SNRPF, THBS4,
MRPL58, CENPE, CITED1, COL15A1, NUSAP1, HOMER1, TIMM9, DUSP6, SHCBP1, CCN2, ELOVL2, CEP55, CYTL1, CDH2, EREG, RHCG, UPK1B, PSMB7, RWDD1, PFKL, SIGLEC15, A2M, CTR9, KLK7, SPTLC1,
PTGS2, TMEM87A, KRT17, KRT14, FASTKD2, VTCN1, PRPF4, FABP5, PTP4A3, IGF1, BCAS2, DBF4, EEF1E1, CXCL10, GOLT1B, GNAI1, RASA1, SNCAIP, ORM1, TUBB2A, MRPS12, RAB14, ATP6V1D, ZNF593, AURKAIP1,
SRM, DLK1, KLHL21, SERPINB2, SEMA3F, ATP5F1D, RAMP3, METAP2, SERPINA3, DENR, ARMCX2, TIMM13, PRDX2, TOP2A, ETF1, RPL26L1, PEG3, DLGAP5, OLFM1, ECD, SPRY4, UCHL3, DKC1, ACTN4, FARSA,
NKX3-1, CRK, PPIF, GTSE1, CCDC85B, COL1A2, MCTS1, PNKP, VBP1, KRT23, DGKZ, AMMECR1, NAA15, PRMT1, FGFR3, PTHLH, EIF5A, HS3ST1, LRCH4, ECT2

Down-regulated or lower (243):
TNFRSF21 EFEMP1 ACAA2 PDIA3 SLC39A14 ATP8A1 DEPP1 DPYD PRKCQ CARMIL1 ZFP36L2 GABARAPL1 CTSB HTATIP2 GPRC5A ARNT2 TLR4 LGR5 ALDH3B1 HOXA5 IL32 HSPA6 CXCL14 LPCAT1 NDFIP1
EEF1A2 CNPY3 AOX1 MAF PAM SPP1 MARCO GLUL ARHGAP12 FOXO4 NCF2 CXCL6 SESN1 CLIC5 MT1F FKBP4 AHNAK2 CD9 ANOS1 TM4SF1 CEBPD GNAS CXCL2 PAPSS2 PIK3C2B
CCNG2 PLA2G2A APOD CFD SLA INSIG1 PLAAT3 MXI1 GRN ABCA8 BNIP3 FKBP11 VAMP1 CDH17 UCHL1 CYFIP2 SLC1A1 ANXA4 DDIT4 CDK2AP2 S100A9 TPP1 NELL2 DGKA ASS1
CD55 S100A10 ABHD4 CLU ADH1B AKR1C3 NBR1 RARRES1 CTNND1 PRKCA GLRX ADA VGLL4 MAVS AGR2 INAVA SLC7A5 FAR2 TKT PLCB1 EPB41L3 SCPEP1 MTMR11 TP53I3 MS4A4A
CXCL13 SIDT2 CPT1A ZNF395 HSPB1 VCAN TRIM2 SFTPB TRAF5 MDFIC CD99 APBB2 CCR1 PIM1 HMOX1 ANK2 SECISBP2L TSPAN8 ZEB2 CERS2 NFATC3 CEMIP SFTPA2 RRAS KBTBD11
CD70 ANXA11 SLC2A5 GATA6 SELENBP1 ALOX5AP ALDH2 PLEKHM1 ADO PMP22 DCN LIMCH1 FBLN1 LY75 IGFBP6 LMO3 SCD S100A11 ALDH3A2 ALDH1A3 PLBD1 MSLN SORL1 CRYBG1 APLP2
SLC7A7 PSAP CTSA CLIC4 SLC39A8 LHFPL2 AOC1 ANPEP XBP1 BNIP3L PRKCH ADIRF PRSS3 IL1R1 SPINK1 C5AR1 MAP1LC3B IRS2 TFPI GEM VEGFA SPOCK1 C1RL IL18 CEACAM6
DCLK1 FOLR1 GULP1 TARP FBXL14 TMT1A GSTP1 BTG2 ABCC3 IRAK3 RNASET2 MT1M NUPR1 DACH1 ABCA3 F13A1 OPN3 BMP4 NPC1 TNIP1 NDRG1 IDH1 MT1G HNMT PNRC1
MGST3 MAFB TSC22D3 STON1 TBC1D2B CEACAM5 MAN1C1 HEXB DPYSL2 CFTR GFPT2 SELENOP COLEC12 CSF1R AHCYL2 SAMSN1 PIK3IP1 PTGER4 TGIF1 LPIN1 ARL6IP5 S100A8 ACOT9 JCHAIN SEMA3C
PDGFRA GAP43 CSGALNACT1 CXCL3 RIMS3 IFI30 OPTN AHR ENPP4 CEBPB FEZ1 RAB29 AQP3 MT1X RIN2 HOPX RAB13 FOXO1

Set: FK-866
